Silenced gene: EPHX1
Species: Homo sapiens
Database: CM4AI KOLF21J CRISPRi Gene Perturbation Atlas, Harmonizome

Up-regulated genes (210):
ZFYVE1, TEX19, XPOT, MTMR6, EPX, ASCL5, IMPDH1, ANKS4B, SLC6A7, CPA2, HRH3, MCM2, TPRG1L, ADCY10, CCL19, IZUMO1R, PPP1R1B, SLC36A3, NEUROD2, SAG, HTRA4, POF1B, GOLGA7, VPS50, PDSS2,
SOAT2, FAM228A, TRIM55, LGALS2, TBC1D3B, ACTL10, ARHGDIB, POPDC2, KLK12, RTP4, DUSP5, TSPAN32, SLC2A14, PIWIL3, UPK3A, CFAP210, ULBP1, H1-6, RAP2C, PRRX1, CCL27, C1orf105, GUCY1A2, BDKRB2, ERMN,
SNCA, GSTA1, DDX39A, KLHDC2, SH2D7, CTF1, CACNA1S, PATE2, MAGEB3, FAM90A11, DDX4, CTSV, PDF, TIGIT, CHRFAM7A, OLAH, FAM163A, B3GNT6, MAJIN, STK4, SPOCK2, CRYGA, GOLGA8M, OR3A1, MAEL,
RFX3, FOLR1, TSSK6, TUFM, ALG10B, TTC36, TMLHE, CNTF, TRA2B, OR7D2, DEFB108B, SYNDIG1, CES4A, NAALADL1, CCNA1, AZGP1, ZC3H6, PLD4, GALNT5, SMIM5, OR52K1, SLC25A41, IER5L, ERBIN, NECTIN4,
MAPK8IP2, KCNH6, C1orf162, HR, CERS4, TOMM34, ZNF723, HSP90B1, EPB41L5, CENPC, WT1, HMGN3, LDHAL6A, GOSR2, PCARE, FGG, YEATS2, CFAP107, PRODH, USP26, LRRC15, ITGAL, MRLN, NRN1, OR5A2,
TUBB1, SMIM39, CIMIP5, PRRT1B, KCNK2, COQ5, SAPCD1, GGT5, GGT6, GATA2, EXOC3L1, GPR143, CYS1, OR14K1, OAS1, C1QTNF9B, SPMIP9, UCP1, ZNF648, TEKT5, PTGER1, TLE6, RRAD, CISD1, CFAP97D2,
KCNK9, SELE, OSR2, EREG, AXIN2, PSMA8, BATF2, EYA2, SLC12A3, CGB7, CAMTA2, ACAN, ANKRD22, XCL2, SLAMF6, OR13A1, BRF1, MYOZ2, TRPV3, UBXN2B, PKLR, ACOT4, CTSE, NRDE2, ADAM9,
SMPX, MCHR2, GCNT3, GMNC, FOXE3, KLRF2, TIMM17A, CRIP3, EHF, HHATL, FAM24B, NDRG1, LOC124906892, CCIN, RASSF10, OR10A3, CDSN, GPR35, DIPK1C, TIGD3, NRGN, HLX, DYDC1, CYP26B1, GOLGA8K,
SPINK6, MPO, KIF11, ZAR1L, TBC1D10C, SPEG, SAMD5, ROM1, MAP1LC3B2, GUCY1A1
